IL13
Organism: Homo sapiens
Source: CytoSig, expression response to cytokine treatment

Most responsive genes, best first:
Up: SOCS3, PTGER4, RGS16, B4GALT1, PRDM1, DUSP5, IGSF3, IRF1, LPIN2, TP53BP2, TAF4B, MTHFD2, SPHK1, PITRM1, PKD2, RYBP, TWSG1, CDKN1A, AMD1, ZNF217, TNFAIP1, RBMS1, CHSY1, SLC39A8, STK17B, KLF13, JUNB, IL6ST, GSPT1, NABP1, ADAR, WFS1, EGR1, NAMPT, MMD, BAZ1A, SERPINB1, UAP1, NOCT, HK1, BTAF1, LARP4, MAP2K1, DPP4, CRISPLD2, XBP1, AKAP13, CMAHP, ZCCHC14, RAMP1, XYLT1, DDX58, SUSD6, LITAF, PAPPA, UBE2J1, YBX3, UHRF1BP1L, MFHAS1, NDST2, RAI1, HADHB, DNAJC2, TOP1, CMTM6, GPR157, STAT1, PPA1, KCTD12, PTPN13, NRAS, FASTKD3, YRDC, HCCS, ANKRD6, CREG1, UGP2, SERPINE2, STOM, PCBP3, KDSR, PTGER2, RUSC1, ZCCHC24, MTM1, DGKD, LRRC8B, EEA1, ETNK1, LRRFIP1, ARL4A, IVNS1ABP, GEMIN4, ELK1, EFNB2, SIAH2, AASS, GTPBP4, RRAS2, PRKAB1, LIG3, CTNNAL1, ANK1, VCL, TMEM185B, SIRPA, FAM3C, TAP2, SLC20A1, GYS1, PGS1, ATXN1, NIPA2, CYCS, PPP2R1B, GOT1, EIF4A3, PYROXD1, AQP3, NFIC, CD44, AIMP2, KDELR2, GTF3C4, ZFP36, NFKB1, CCNJ, GALNT3, NOP14, LHFPL2, RBPJ, MAPK6, LGALS3, MPDU1, ECE1, MRC2, OTUD4, TBC1D4, PER2, CHST11, NOLC1, REPS2, SEMA6A, ABCE1
Down: CXCR4, DUSP1, TXNIP, LPXN, PNRC1, IFIT2, SERPINI1, RAB9A, MAP3K1, NR4A2, TGIF1, MAP9, VWA5A, PKIA, MSMO1, CNPY4, MEGF9, METTL7A, CDKN3, NDUFB3, PIK3R3, CENPQ, IFT81, ATXN3, WEE1, ZNF230, CIR1, TUBA1A, RBM4B, PDE5A, PLXNC1, DUSP10, CCNA2, DSCC1, PLPP1, KLF10, DCAF6, KDM3A, VAT1, RRAGB, CETN3, NR1D2, TOP2A, WWTR1, PHF21A, PBXIP1, CDKN1B, KNTC1, CCDC28A, HMGN2, ABCC4, KLHL24, DUSP4, BCAT1, SLC38A2, HMGB2, EFNA4, MT2A, ATP1B1, NUSAP1, ING2, CD82, NMT2, MBOAT2, MBTD1, ZNF266, ING4, THEMIS2, SOS2, GPSM2, SLC25A40, KDM6A, PDP1, MPC2, HBP1, EXOC1, CEP68, CCDC102B, SP4, POGLUT1, GABARAP, TPX2, ZSCAN9, TMEM45A, C11orf1, MANEA, MOSPD2, RFC3, DAPK1, SLC19A2, TMEM19, C1orf112, SOCS6, GSTA4, FOXO4, ZNF432, WWP1, PIGK, SHTN1, PHTF2, GGH, RAB5B, NAB2, SPIN1, ZSCAN2, STX7, DDIT3, PTPN12, HMMR, HELLS, CDC14A, DEPDC1, TRIM23, HSD17B11, SCG5, SGCE, SQSTM1, IFNAR2, BBS9, UPF2, CTSB, COMMD8, SMC2, MIPEP, SLC7A7, NXT2, MSH2, LMNA, VAMP8, ZC2HC1A, AGO4, PLCXD1, BRD8, RBBP8, DNAJC15, SP3, CEP76, CEP55, RNF25, DHFR, CLK4, BAZ2B, ZCCHC4, CARHSP1, RAD51, METTL18, PPP1R15A, THYN1, WDR48, ZNF292, HAX1, ZNF185, TBC1D31, MPHOSPH9, GLTP, PMS2P1, PPOX, FBXO5, PIGV, TRPC1, CCNB2, CUL4B, CKS2, TOB2, PTTG1IP, ZBTB44, VEZF1, KBTBD2, DCLRE1C, PYGB, ARMC9, CNOT8, CDC20, GNPTAB, CYTH2, ADI1, UBE2E1, PTGS2, SCRN3, CBLB, RXRB, ARL6IP1, WDR45, PPM1B, FBXO11, DLGAP5, ZNF184, CALCOCO1, SQLE, ADAM10, RNF167, NFE2L2, HHAT, NR3C1, RNF114, ZNF175, PMPCB, CD58, JARID2, PTTG1, PEAK1, FRS2, MT1X, AHI1, KIF14, TGFBR2, THNSL1, ASXL1, RASA1, MKNK2, INSR, ZNF468, CDC14B, PRC1, ENO3, PFN2, CTSV, RAD17, TRIM68, TTF1, NFU1, ORAI2, GINS2, ITGB5, C2CD5, HMGB1, MBD5, ANKMY2, UBXN2B, SECISBP2L, MLLT11, ZNF394, IFT122, TP53BP1, LRBA, THBS1, SAC3D1, RRM1, PCMT1, POLH, UXT, RPL31, DZANK1, ZNF33B, NME7, CKS1B, RETSAT, ZBTB18, UXS1, PITPNC1, CALCOCO2, UBXN7, MSH3, SLC23A2, FLNB, PCMTD2, PAAF1, EDN1, RBL2, AZI2, DCTN5, SPAG5, AZIN1, PCID2, THAP11, MBD4, APMAP, MRPL39, HERPUD1, NRIP3, RAD51AP1, PARP16, ZNF586, PLPP3, LSM7, RECK, LRP5, CDK7, SBNO1, SCAPER, AGA, IFIT3, TIPRL, SOCS5, TSC1, PCYOX1, CYBRD1, CYP20A1, ACP2, DIP2A, HTATSF1, WDR60, ARL3, ACTR1B, INTS7, ATG10, LNPEP, TMEM230, APH1B, SGCB, ACTR10, ZFYVE16, APPL2, FNBP1L, EHD1, ZNF350, DCK, ADAM23, DUT, RALBP1, PLA2G4C, CDK14, ORC4, RAD51C, ABHD2, HACD2, YIPF3, IMPA2, SLC24A1, HILPDA, VEZT, KAT7, NDUFB2, ID3, STAG2, MALT1, CENPO, CABYR, EEF1A1, CCDC51, TRIM5, PIBF1, CENPA, NUDT1, TFDP2, PDE7B, APAF1, CDC42SE1, RPS27L, EXOC6B, MBIP, ZNF557, KLHL41, SLC38A4, KATNA1, SMYD2, ZNF3, CDK8, TXNDC9, TMX4, CCNB1, NONO, VIPAS39, CDK19, PLIN2, EPM2AIP1